MCF7 GSK1070916 10NM 24H
Homo sapiens, Enrichr library Sciplex Drug Perturbation Signatures 2025

Set type: genes differentially expressed after treatment with a drug or compound
Resource: https://jaspar.elixir.no/

Up-regulated or higher (500):
PAWR, KHSRP, PTTG1IP, LNX1, CARNMT1, TMEM164, BAZ2B, FOXJ3, GDF15, ERMP1, SYT1, DDB2, SOS2, CUL2, BABAM2, STK24, LMNA, APBB2, TMEM165, SLC26A2, SGPP1, ARMH4, PDIA5, EPS8L2, ZNF516,
SPPL3, ARIH1, HOOK2, USP15, PTEN, RAB5A, DLG5, RPS14, RABGAP1L, BCL2L1, ACTR3, CLIC4, TMEM120B, ERRFI1, TMEM168, GPRC5A, TTC17, COX8A, IDE, MAPKAP1, PKP4, ARPP19, RC3H1, KAZN, RORA,
PAN3, NPTN, EIF4E2, TMOD3, ATP5MJ, ELOVL6, PUS7, EZR, MPP2, SLC30A9, GALNT10, NR4A1, COMMD10, ANK3, GPHN, FOXP1, CLEC16A, TIGAR, ATXN7L1, ENOSF1, IMMP2L, PODXL, CCNG1, MAST4, MAN1A2,
PFKFB3, SHTN1, AGAP1, THBS1, TRIM33, NHS, SRBD1, RHOBTB3, MYT1, PTPRE, YWHAZ, FNDC3B, GRB2, BLZF1, RBMS1, FBXO11, SP2, DOCK3, CLIP1, FOS, CTTN, HNRNPL, RIC1, TMED8, ENSA,
DNMT3A, GREB1, TJP2, AEN, ZNF718, NCOA3, GAREM1, ST8SIA4, PLCB1, NMD3, TOB1, AAK1, NOL9, FCHSD2, PPL, CYRIB, NRAS, MSI2, DLG1, CENPP, PDLIM5, PDE8A, SENP6, PRKD2, MYL12A,
TFDP2, NEBL, WDR20, NPC1, AREG, RPS6KA5, TIMP2, D2HGDH, GAK, ZFP36L1, PTK2, SNX6, SERINC5, ETF1, ASTN2, MDM2, GALNT15, HM13, ASH1L, BUD23, ESPN, SLC4A7, SKIL, UTRN, WASF2,
SUPT3H, TTC28, NUMB, SNX29, CHD9, FOXO1, STX8, ATOSA, PPFIA1, TBC1D5, SMIM14, ELP4, FMN1, VCL, JUN, SESN1, WDFY3, PHLDA3, UBTD1, THSD4, HSPB1, YBX3, NONO, FLNA, MARK3,
UBE3A, ACTG1, DNPEP, VMP1, LOC102724023, DOCK6, DTNA, TET2, UBE2E2, PREPL, RPS6, LRCH3, MCC, SLC7A2, XPR1, CAMKMT, CAV1, CLASP2, RNF150, CSNK2A2, RYBP, B4GALT1, FAM222B, LCORL, ZNF562,
DSCAM, MBD5, LTBP1, VPS41, EMC3, TACC2, CMBL, RILPL1, SDK1, CTCF, CLDN4, POTEF, SRGAP1, ECI1, NUDCD3, SGCG, CAPN8, CAPZB, PERP, ABCC1, RAP1B, IGF1R, ALCAM, NAV1, LATS2,
ACVR1B, APP, RHBDD1, POGZ, CPEB2, PHACTR2, MACC1, SLC25A29, ACTR2, EXTL3, MAP2K5, ADNP, JARID2, CDK8, UBAP2, FOSL1, CCSER1, FRMD5, NCAM2, TENM3, NEDD4L, NEDD9, ZCCHC10, BCAR3, IL13RA1,
TBK1, EIF4G2, NDUFAF6, NUP88, PRKX, TRAPPC9, RABGAP1, LONRF2, DAAM1, AZIN1, MED13L, PANK2, FBXO42, SETD1B, NIBAN2, RPS4X, MBNL1, SULF2, PABPC1, HOMER1, IDS, HIF1A, TERF2, SDC4, TATDN1,
DCLK1, DTNB, ANKRD28, NFATC3, RPS16, DNMBP, NFX1, SH3GLB2, DHX32, MAP3K13, PALLD, NOL10, RPS29, SYTL2, INPP4B, ITGAV, COP1, HRNR, CCND1, POLG2, WDPCP, RPL10A, RGS6, MGRN1, ABCA12,
RCAN2, EXOC7, PTGR1, WDR27, FERMT2, UBR5, CMSS1, NVL, ITGA3, ADGRG6, TNFRSF10B, FYCO1, GPATCH2L, SEMA3C, RPSA, SPTLC2, LCOR, MORF4L1, DOP1B, NFAT5, GSN, PTBP2, PRKCH, TSC22D2, NTN1,
AK8, PTPN12, CAMTA1, FLVCR2, STAT3, SLC22A23, ROBO1, SH3BP5, SRFBP1, BMPR2, CST3, ERC1, XPC, CDPF1, CABLES1, RPLP2, MKLN1, ABAT, NSMCE2, FUT8, PCNX4, ATXN1, ASCC3, RUSC2, ZMYM5,
ZHX2, SLC25A24, RUNX1, TANC1, RPS18, ANO10, ASAP1, NBEAL1, MAP3K20, FARP1, ATP2C1, UBE2H, INHBA, MRRF, YY1, ST3GAL1, RAB31, IQANK1, FBXO22, WDR44, JUP, PPP1R13B, FOCAD, STAU1, HIVEP3,
ARID2, METTL8, SMG1, FNBP4, ZFHX3, RPL37A, BLNK, RPL13A, RIOK3, TASP1, CASK, GPATCH2, IFT43, RASSF3, MYO1B, SPTSSB, ABI2, FOXO3, TTC6, TYW1, CD44, RPLP1, GPC6, ABL2, STRN3,
NRCAM, NALF1, TMEM229B, PCED1B, PTPRK, LARP4B, GLRA3, ZC3HAV1, RHEB, PROC, FRS2, MAPK6, MAP4K3, PPM1D, TAF1, MTPN, CMTM6, AOPEP, ABHD2, TMEM178B, COL4A5, PCSK6, RAB10, BASP1, MEF2A,
RPS27L, SBNO1, TPM4, OSBPL10, LRRFIP1, NUP210, RBFOX2, NIPBL, MAP4, OSGIN2, SLC6A14, ANAPC10, DMXL2, ANP32A, LMCD1, ESYT2, GATAD2B, PRICKLE2, VPS13C, E2F3, NEO1, SLC30A5, RBM47, KLF9, UGDH,
SUSD6, FBXL5, STK38, SIPA1L1, TRA2A, PRELID2, HDAC4, SLTM, LGALS3, EIF3H, MYO10, BMP7, R3HCC1L, SEMA3B, TTC3, TPM1, CALCR, CDC42BPA, MICU1, TFF1, CTNNA1, ANKAR, CDK6, INO80, RPL18A,
SRPK2, SLC39A11, KIAA1217, GSK3B, HS3ST3A1, S100A10, ASCC1, RAB3D, POLH, MAP3K1, HSDL2, SEMA4D, REV3L, INO80D, EGR1, MDGA2, GMDS, EIF2AK3, ARID4B, PTPN1, TTC23, SEPTIN9, FBXL17, NELFCD, USP22

Down-regulated or lower (499):
ABCA5, ABCC5, ACACA, ACLY, ACSL3, ADAMTS19, ADCY1, AGR2, AHCTF1, AHCYL1, AHNAK, ANKRD11, ANKRD27, ANKRD50, ANKS1B, ANLN, AP3B1, APLP2, APPBP2, APRT, ARFGEF1, ARHGAP24, ARHGAP35, ARHGEF12, ARID4A,
ARMC9, ARMH3, ARSG, ASF1B, ASPM, ATAD2, ATP11B, ATP2A3, ATP2B4, ATP6AP1, ATXN7, AUTS2, BAG3, BCAP31, BCAS3, BCAS4, BCL2, BCL9L, BIRC6, BLTP2, BPTF, BRCA1, BRI3BP, BRIP1, BRWD1,
BSG, BTAF1, BTN3A3, BTRC, C2CD3, CACNG4, CADPS2, CALM1, CALR, CAMKK2, CAMSAP2, CAND1, CANX, CAPNS1, CBX5, CCDC170, CCNF, CCNI, CCT3, CCT7, CD59, CD9, CDC25B, CDC27, CDK13,
CDK17, CDK4, CDV3, CELSR2, CENPB, CENPF, CEP162, CEP350, CHCHD3, CHD6, CHEK2, CHLSN, CLDN3, CLDN7, CNKSR3, CNOT6, CNOT6L, COPA, COPE, CPA6, CPSF2, CSDE1, CSTPP1, CTNND2, CTSD,
CUL3, CUTA, CUX1, CYB561, DAG1, DCAF7, DCDC2, DCPH1, DDI2, DDX46, DGKH, DHCR7, DHTKD1, DIAPH1, DIAPH2, DIDO1, DNAJB1, DNAJC1, DNASE2, DNMT1, DOCK1, DPP9, DPY19L4, DRAP1, DYNC1LI2,
DYNC2I1, EDF1, EEA1, EFTUD2, EHBP1, EIF1AX, EIF4B, EIF4G1, ELOF1, EMP2, EMSY, ENO1, EPHA4, EPRS1, ERBB3, ERBB4, ERBIN, ERLEC1, ESR1, EVL, EZH2, FAM193B, FAM91A1, FANCA, FANCC,
FANCD2, FANCI, FBP1, FBXW11, FDPS, FGF12, FIGN, FOXK2, FREM2, FRYL, GALNT6, GAPDH, GATA3, GCN1, GDE1, GEN1, GFRA1, GGA2, GIGYF2, GLG1, GLYR1, GNAS, GNB1, GNB2, GOLGA2,
GOLPH3L, GPATCH8, GPBP1, GPS1, GPSM2, GRHL2, GSE1, GTF2A1, H1-10, H2AC6, H2AX, H2AZ2, HACD2, HDAC2, HDGF, HDLBP, HIP1, HMCN1, HMGCS1, HNRNPF, HNRNPU, HS6ST3, HSF1, HSP90AA1, HSP90B1,
HSPD1, HSPH1, HUWE1, ICA1, IDH2, IFI6, IFITM3, IFNAR1, IGFBP5, IGSF3, ISG15, ITPRID2, KAT6A, KDELR2, KDM2A, KDM5A, KIF11, KIF13A, KMT2C, KNTC1, KPNA2, KPNB1, KRT18, KRT19, KRT8,
KTN1, LAMTOR4, LARGE1, LARP4, LDLR, LIN52, LIN9, LLGL2, LMAN2L, LMBR1, LNPEP, LOC112694756, LRIF1, LRP11, LRRC58, LY6E, MACO1, MACROD2, MAGI3, MAGT1, MALRD1, MAPK3, MARCHF6, MARCHF7, MASTL,
MBD4, MCCC2, MCM3AP, MDN1, MECOM, MED13, MIA2, MIS18BP1, MKI67, MLPH, MPHOSPH8, MPHOSPH9, MREG, MRPL20, MRPS34, MTDH, MUC1, MYBL1, MYBL2, MYCBP2, MZT2B, NAP1L4, NBPF15, NCAPD2, NCOR2,
NDUFB9, NDUFS5, NF1, NFIB, NHP2, NHSL1, NINL, NPAS3, NPDC1, NR6A1, NRDC, NRG3, NRIP1, NSD1, NSD2, NT5C2, NUCKS1, NUDC, NUDT5, NUP155, NUP160, NUP205, NXNL2, PA2G4, PALS1,
PARD6B, PARK7, PARP14, PATJ, PBRM1, PBX3, PCDH7, PCDHB16, PCNT, PDIA6, PDS5A, PFN1, PHC3, PIAS1, PIK3R1, PIP4K2A, PITPNB, PLCB4, PLEKHA5, PLEKHA7, PLEKHB2, PLOD3, PLXDC2, PNISR, POLA1,
POLDIP3, POLK, POLR2I, PPDPF, PPIB, PPP1CA, PPP6R2, PPP6R3, PRC1, PRDX5, PRKCA, PRKDC, PRPF3, PRR11, PRRC2A, PRRC2C, PSMD12, PSMD2, PSMD4, PSMD6, PTGES3, PTP4A2, PTPRF, PTPRG, PUM2,
QRICH1, R3HDM2, RAB14, RAB33B, RAB6A, RABEP1, RALY, RAPGEF1, RBBP5, RBBP7, RBM12B, RBM15, RDH11, RFC3, RGS3, RHBDD2, RHPN2, RNASE1, RNASE3, RNF115, RNF24, RNF38, RNGTT, RNPS1, RPAP2,
RPL29, RPL36A, RPL8, RPRD2, RPS19, RPS8, RRBP1, RRP36, RSF1, RSRC2, RTF2, RTN3, SACK1B, SCAF11, SCD, SDC1, SDCCAG8, SEC16A, SEPTIN7, SERINC3, SET, SFPQ, SFXN2, SGO2, SKA2,
SKIC3, SLC19A1, SLC25A1, SLC35E1, SLC38A1, SLC39A6, SLC44A2, SLC52A2, SLC75A1, SLC9A2, SLF2, SLX4IP, SMARCA2, SMARCA5, SMARCC2, SMC4, SMYD4, SON, SOS1, SPECC1, SPNS1, SPOP, SPOPL, SQLE, SREBF1,
SREBF2, SRRM1, SRRM2, SRSF10, SSR2, STARD10, STARD13, STIP1, STMN1, STRBP, SUCLG2, SVIL, SYCP2, SYNE2, SYNJ2BP, TACC1, TACO1, TANC2, TBC1D9, TBL1XR1, TCERG1, TFAP2C, TIMP1, TM7SF2, TMBIM6,
TMCC1, TMEM245, TMEM59, TMEM64, TMPO, TMPRSS4, TMSB10, TMTC2, TMX1, TOM1L2, TOP1, TOP3A, TOPBP1, TPD52L1, TPT1, TRAF3IP2, TRIM28, TRIM37, TRIM56, TSPAN13, TTF2, TUBD1, UACA, UBE4B, UBL4A,
URI1, USP32, USP47, USP8, VAPB, VAV3, VCP, VIRMA, VPS13D, VPS72, VTA1, WAPL, WASL, WDR70, WWOX, XBP1, XRCC6, ZBTB11, ZDHHC20, ZER1, ZHX3, ZMYM2, ZNRF2, ZNRF3
